# CPC016 HT29 6H-cyclopiazonic acid-10.0

Organism: Homo sapiens
Source: Enrichr library LINCS L1000 Chem Pert
Set type: genes differentially expressed after treatment with a drug or compound
Resource: https://clue.io/

Up-regulated or higher (26):
ARHGAP28, ARHGAP33, ARHGAP35, ARHGEF3, AURKA, BATF, BTK, CA12, CARMIL1, CBFA2T2, CD44, COPZ2, COQ8A, DHRS9, DSG2, EN1, ESR1, GDI2, HLF, IPO9, KRT31, NAXD, NOS3, NQO2, PLS1,
VAV3

Down-regulated or lower (4):
- ARHGAP26 (Rho GTPase activating protein 26)
- AURKA (aurora kinase A)
- FHL1 (four and a half LIM domains 1)
- LLPH (LLP homolog, long-term synaptic facilitation factor)
